# PAQR7

Organism: Homo sapiens
Source: CM4AI KOLF21J CRISPRi Gene Perturbation Atlas, Harmonizome

Up-regulated genes (219):
ABCA10, ACSF2, ACSM4, ADAT3, ANG, ANKK1, ANKRD53, ANKRD62, ANXA2R, APBB1IP, ARGFX, ART1, ASCL5, ASIC3, ATP1A2, BARHL1, BMP3, BNIP2, BOD1L2, BRPF1, C3orf22, C6orf58, C7orf57, C8G, C8orf89,
C9orf152, CACNA1I, CAMK2B, CATIP, CD74, CD79A, CD80, CDSN, CEACAM20, CES4A, CFAP299, CLDN34, CLDN5, CLEC5A, COL6A5, COLEC10, COX5A, COXFA4L2, CPA2, CPLX4, CSF3R, CSNK2A2IP, CTRL, CYP2C9, CYP4F8,
DDN, DLL4, DLX6, DOK2, EDN2, ENTHD1, ERICH4, ERVV-1, FABP9, FAM24A, FCMR, FGD1, FUT5, GALP, GARIN1A, GBP6, GCN1, GDF6, GGT5, GIMAP2, GLRB, GNA15, GOLGA6L4, GOLGA7B, GORAB,
GP5, GSC, GSTA2, H2AC1, H2AC11, HECTD4, IBSP, IGDCC4, IGFL3, IGFN1, IL36G, IL5, ITGB2, ITPR3, KIAA1755, KLHL1, KNOP1, KRT86, LCNL1, LILRB3, LIMS2, LOC124901449, LPO, LRRC24, LRRC46,
MAGEA2B, MAGEB10, MAP3K19, MAP3K7CL, MAPK11, MID2, MINDY4B, MLN, MMS22L, MNX1, MPL, MRC1, MRPL35, MUC13, MX1, MYADM, MYH8, MYO1A, MYOZ2, NOTCH2NLB, NSUN7, NTAQ1, NUP210, NXF3, NXN,
NXPE2, OR11H4, OR1C1, OR1L6, OR52D1, OR7C1, OR9H1, PADI6, PALMD, PBOV1, PCBD1, PCDH20, PCDHGB2, PDCD1, PDGFRB, PEAR1, PIM1, PITX1, PLCXD1, PPDPFL, PRM1, PRSS21, R3HCC1L, RBM27, RD3,
REG4, RGS19, RHEX, RMDN1, RNF222, RPAP2, RSAD2, SCCPDH, SCG5, SCGB1A1, SDR9C7, SEPTIN5, SERPINB6, SESN2, SIGLEC11, SIX2, SLC10A5, SLC1A5, SLC22A10, SLC22A16, SLC35G6, SLC39A4, SLC49A3, SLC9A3, SOX18,
SPAG8, SPINK6, SQOR, SSTR3, STARD6, SUMF1, SURF4, TAS2R41, TBC1D21, TBX3, TBXT, TCAF2, TDO2, TDRD9, TIGD1, TIPE2, TLDC2, TMA7B, TMPRSS12, TMPRSS9, TRIM29, TRPC7, TRPM5, TSPAN1, TSSK4,
TTYH1, TUBA1B, UBE2T, UGT2A1, ULBP1, UPF2, UTS2, UVSSA, VCAM1, WDFY4, WFDC10A, WNT7B, YIPF7, YPEL1, ZFYVE21, ZNF366, ZNF395, ZNF705A, ZNF835
